# MGS698 Murine age10wk quad AMPK agonist and PPARdelta ligand v vehicle GSE11805

Organism: Mus musculus
Source: Enrichr library SysMyo Muscle Gene Sets
Set type: genes differentially expressed in disease samples or models against controls
Resource: http://sys-myo.rhcloud.com/

Down-regulated or lower (192):
1110002E22Rik 6330403L08Rik 9230111E07Rik A330023F24Rik A830052D11Rik Aamdc Acvr1 Adgrl2 Aga Alkbh5 Alkbh8 Anapc15-ps Arhgap20 Arhgap5 Atg2b Atp6v1d Babam1 Bag2 Bcap29 Bcl7c Bex1 Bhlhe40 Bltp2 Bpnt2 Camk2a
Capg Cav3 Cbfb Ccdc91 Ccnd1 Cd44 Cd99l2 Cdc42se2 Cemip2 Cetn2 Chd2 Cilp Cited4 Clta Col22a1 Col5a1 Cpeb4 Csnk1g3 Cstad Cxxc5 Dab2ip Ddit4l Dgkz Dicer1 Dlst
Dnajb1 Dpp8 Dyrk2 Ebpl Edem3 Efcab6 Ei24 Eif4ebp2 Eif5a Elp1 Epdr1 Fam168b Fam229b Fam78a Fap Fbn1 Fbxl5 Fgd1 Fis1 Fstl1 Fxn Gadl1 Gamt Gdap1 Gm5393
Gpd2 Gtf2h1 Gtf3c6 H1f2 H2bc4 Hacd1 Hhatl Hras Ice1 Ier2 Ift122 Ighm Itfg1 Itgb6 Itm2c Junb Kctd5 Kdm3b Kif5b Klf5 Klhl23 Klhl28 Ky Loxl2 Lrrc38
Macir Macroh2a1 Mdga1 Mrln Mrtfa Msrb3 Mss51 Naa16 Ndufaf6 Ndufb7 Necap1 Nptn Nr1d1 Nrep Ntf5 Oip5os1 Ola1 Olfml2b Oxct1 P2ry6 Parg Pbrm1 Pcmt1 Pdpk1 Pdpr
Peg3 Pfdn1 Pfdn5 Pfkfb3 Plpp7 Rpa2 Ppm1j Prkag3 Psmd12 Qdpr Rab11fip2 Ran Rbbp7 Rbm34 Rgma Rpn1 S100a4 Scamp2 Sesn3 Sh3bgr Sh3bp5 Shisa4 Siah2 Slc37a4 Slc41a3
Slirp Smad1 Smarca4 Smpdl3a Snx17 Snx24 Snx6 Spag7 Srl Srrm2 Ssx2ip Stac3 Suz12 Synm Tada2a Tbc1d7 Tcaim Tceal8 Tgfb2 Tgfb3 Thy1 Timm17b Tmem147 Tnfaip2 Tnfaip3
Tnrc18 Tob1 Triobp Tshz1 Tuba4a Ubn1 Urod Vasp Vps37a Wnk1 Xpr1 Zdhhc16 Zfp275 Zfp516 Zfp593 Zfp871 Zswim1

Study: GSE11805
